metanephrine-2015
Homo sapiens, Harmonizome dataset CMAP Signatures of Differentially Expressed Genes for Small Molecules

Set type: small molecule perturbation
Association: gene-small molecule associations by differential expression of gene following small molecule perturbation
Measurement: gene expression by microarray

Increased expression (96):
PLD2 LIN7C COG5 PSG3 CD1D CCPG1 AAMDC FCHO1 SAT1 YLPM1 GUSBP3 EIF4E ST14 SNX19 ABHD3 PDE4D PPP1R3D PKD1 RP2 RPS2 WWC2 BMAL1 ZNF280D CDKN2C SKIC3
TNRC6B PDE3B CYLD CDC42BPA MAP7D3 LHB ADISSP SDC2 ATP2A3 PPP1R7 EID1 AP1G2 STXBP3 CD69 TES KLHL18 SLC35A3 CCDC85C BCL7A PELI2 BAZ2B DNAJC17 ARHGAP33 MICALL1 MAGEB2
AKTIP ZNF224 KLHL20 H4C11 PIDD1 TMCO1 VDR SLC4A7 RASGRP2 TIA1 LTB4R PDCD4 DYNC2H1 SLC25A40 SYT11 KIFC1 PARP16 SYDE1 ELMO2 IRAK3 ZC2HC1A HIRA RAD23B ZNF500 RBM25
COL8A2 ELOC UBE2O SLC2A3 MTAP BMP1 INPP4A SHFL ACVRL1 CBLL1 CTSS ZNF253 USF2 PCIF1 TNFRSF21 PPP3R1 EVI5 RGS1 SOCS5 BLTP1 ZMYM1

Decreased expression (99):
- A1CF (APOBEC1 complementation factor)
- ACACA (acetyl-CoA carboxylase alpha)
- ADAM15 (ADAM metallopeptidase domain 15)
- ADAMTS12 (ADAM metallopeptidase with thrombospondin type 1 motif 12)
- ALS2CL (ALS2 C-terminal like)
- ANKRD11 (ankyrin repeat domain 11)
- AP5S1 (adaptor related protein complex 5 subunit sigma 1)
- APBB3 (amyloid beta precursor protein binding family B member 3)
- ARAP3 (ArfGAP with RhoGAP domain, ankyrin repeat and PH domain 3)
- ARL2 (ARF like GTPase 2)
- ATF7IP2 (activating transcription factor 7 interacting protein 2)
- BCL7B (BAF chromatin remodeling complex subunit BCL7B)
- C11orf68 (chromosome 11 open reading frame 68)
- C1orf35 (chromosome 1 open reading frame 35)
- C6orf47 (chromosome 6 open reading frame 47)
- CGRRF1 (cell growth regulator with ring finger domain 1)
- CHIC2 (cysteine rich hydrophobic domain 2)
- CHRNA2 (cholinergic receptor nicotinic alpha 2 subunit)
- CLN3 (CLN3 lysosomal/endosomal transmembrane protein, battenin)
- COPS7B (COP9 signalosome subunit 7B)
- COQ6 (coenzyme Q6, monooxygenase)
- CPA2 (carboxypeptidase A2)
- CSRNP2 (cysteine and serine rich nuclear protein 2)
- CTSG (cathepsin G)
- DBF4B (DBF4B-CDC7 kinase regulatory subunit)
- DNAJA4 (DnaJ heat shock protein family (Hsp40) member A4)
- ECHDC2 (enoyl-CoA hydratase domain containing 2)
- ECSIT (ECSIT signaling integrator)
- EDC3 (enhancer of mRNA decapping 3)
- ENTPD6 (ectonucleoside triphosphate diphosphohydrolase 6)
- ERCC5 (ERCC excision repair 5, endonuclease)
- EXOC5 (exocyst complex component 5)
- FMO4 (flavin containing dimethylaniline monoxygenase 4)
- GAB2 (GRB2 associated binding protein 2)
- GBA1LP (glucosylceramidase beta 1 like, pseudogene)
- GMPPA (GDP-mannose pyrophosphorylase A)
- GMPPB (GDP-mannose pyrophosphorylase B)
- GPR27 (G protein-coupled receptor 27)
- GSR (glutathione-disulfide reductase)
- GSTM5 (glutathione S-transferase mu 5)
- HK1 (hexokinase 1)
- HSPBP1 (HSPA (Hsp70) binding protein 1)
- IMPDH1 (inosine monophosphate dehydrogenase 1)
- INO80D (INO80 complex subunit D)
- KAT2A (lysine acetyltransferase 2A)
- KCTD20 (potassium channel tetramerization domain containing 20)
- KRT38 (keratin 38)
- LAS1L (LAS1 like ribosome biogenesis factor)
- MKKS (MKKS centrosomal shuttling protein)
- MPDU1 (mannose-P-dolichol utilization defect 1)
- MTRF1 (mitochondrial translation release factor 1)
- MX2 (MX dynamin like GTPase 2)
- MYLIP (myosin regulatory light chain interacting protein)
- MYO19 (myosin XIX)
- NADSYN1 (NAD synthetase 1)
- NCF1C (neutrophil cytosolic factor 1C (pseudogene))
- NCKAP1L (NCK associated protein 1 like)
- NECAB3 (N-terminal EF-hand calcium binding protein 3)
- NEK11 (NIMA related kinase 11)
- NSD1 (nuclear receptor binding SET domain protein 1)
- OR7E37P (olfactory receptor family 7 subfamily E member 37 pseudogene)
- P2RY6 (pyrimidinergic receptor P2Y6)
- PCDHGB5 (protocadherin gamma subfamily B, 5)
- PCSK7 (proprotein convertase subtilisin/kexin type 7)
- PDPR (pyruvate dehydrogenase phosphatase regulatory subunit)
- PEMT (phosphatidylethanolamine N-methyltransferase)
- PGPEP1 (pyroglutamyl-peptidase I)
- PITPNM1 (phosphatidylinositol transfer protein membrane associated 1)
- PKN1 (protein kinase N1)
- PSAT1 (phosphoserine aminotransferase 1)
- PTCD1 (pentatricopeptide repeat domain 1)
- RAB8B (RAB8B, member RAS oncogene family)
- RABGGTA (Rab geranylgeranyltransferase subunit alpha)
- RBMS3 (RNA binding motif single stranded interacting protein 3)
- RPUSD2 (RNA pseudouridine synthase domain containing 2)
- SELP (selectin P)
- SIRT6 (sirtuin 6)
- SLC25A15 (solute carrier family 25 member 15)
- SLC7A7 (solute carrier family 7 member 7)
- SLPI (secretory leukocyte peptidase inhibitor)
- SNX6 (sorting nexin 6)
- SRRD (SRR1 domain containing)
- SSNA1 (SS nuclear autoantigen 1)
- STRA13
- TAF12 (TATA-box binding protein associated factor 12)
- TCTN2 (tectonic family member 2)
- TMEM50A (transmembrane protein 50A)
- TSR2 (TSR2 ribosome maturation factor)
- TYW1 (tRNA-yW synthesizing protein 1 homolog)
- UBIAD1 (UbiA prenyltransferase domain containing 1)
- UQCC1 (ubiquinol-cytochrome c reductase complex assembly factor 1)
- USB1 (U6 snRNA biogenesis phosphodiesterase 1)
- WDCP (WD repeat and coiled coil containing)
- WDR77 (WD repeat domain 77)
- XDH (xanthine dehydrogenase)
- YIPF1 (Yip1 domain family member 1)
- YY2 (YY2 transcription factor)
- ZDHHC18 (zDHHC palmitoyltransferase 18)
- ZNF606 (zinc finger protein 606)
